Silenced gene: TCF15
Species: Homo sapiens
Database: CM4AI KOLF21J CRISPRi Gene Perturbation Atlas, Harmonizome

Up-regulated genes (267):
AADACL3, AANAT, ACSS1, ADGRE3, ADRB1, AKR1D1, AKR7L, ALKAL1, ALOXE3, ANKRD35, ANKS4B, APOA2, ARHGAP15, ARHGAP36, ARHGDIB, ASB14, ASCL1, ASIC4, BGLAP, BMP3, BTNL3, C11orf42, C19orf85, C1orf105, C1orf87,
C3orf38, C9orf43, CAB39, CAMK2D, CAPN14, CASP4, CATSPERZ, CBLIF, CCDC197, CD3D, CD80, CDK20, CEMP1, CHAD, CHID1, CHRDL2, CLCA1, CLDN9, CLEC14A, CLEC6A, CLUL1, COLEC10, COPZ2, CORO2B, COX5B,
CRACDL, CRTAM, CRX, CRYZL2P-SEC16B, CSTA, CYP2C9, CYP2E1, DEFB134, DGAT2L6, DGKA, DHH, DNASE1L2, DND1, DSC1, ECHDC3, EEF2KMT, EGF, EHHADH, EIF5A2, ELOVL3, EPCIP, EPHA10, ERICH6, EVPLL, F7,
FABP12, FAM90A1, FCN1, FLRT3, FMNL2, FMO2, FOXD1, FOXG1, GABRA6, GALNT15, GH2, GHRH, GJC2, GMNC, GNA15, GNG13, GNRH1, GPANK1, GPR179, GPR68, GRXCR2, GSTT2B, H1-6, H1-8, HEMGN,
HEXB, HGF, HHIPL2, HKDC1, HLA-DOB, HS3ST6, HSD17B13, HTD2, IFNAR1, IL1A, IL6, IRF2, ITIH4, JPH1, KAZALD1, KCNJ10, KCNJ9, KHDC1L, KIF12, KLHL30, KLK14, KRT77, KRTAP13-4, LACTBL1, LAMTOR5,
LANCL3, LDHAL6A, LHX2, LORICRIN, LRRC26, LRRC74B, LRRC9, LY6G5C, LY86, MAEL, MAGED4, MAP3K7CL, MAPK15, MBOAT4, MEI1, MEIS1, MEPE, MGARP, MISP3, MMEL1, MMP15, MORC1, MRPL30, MRPL37, MT1M,
MYO6, MYOCOS, NAA11, NANOS3, NCAPD2, NCAPH, NIM1K, NLRP9, NPAP1, NPB, OAF, OASL, OCSTAMP, OR13G1, OR2B6, OR2T8, OR52E5, OR52H1, OR9Q1, OXT, P2RX7, PABPC1L2B, PCDHA7, PDIA2, PDPN,
PF4V1, PGAP4, PI16, PKDREJ, PLA2G2C, PMVK, POLK, PRDM13, PRMT2IP, PROX1, PRSS21, PRTN3, PTP4A1, PTPRH, QKI, RAE1, REP15, RGS2, RNASE9, RNF183, ROR2, RPS24, RSRP1, RTBDN, RTN4,
RTN4RL2, S100B, SAA4, SCEL, SEMG1, SEZ6L, SFRP4, SH3TC1, SIM1, SIX6, SKOR2, SLC11A1, SLC22A6, SLC23A3, SLC5A8, SLFN13, SMIM10L2A, SORCS2, SOST, SOWAHB, SOX1, SPEGNB, SPINK14, SPINK4, SPMAP1,
SPMAP2L, STX11, STX4, SYNE3, TAF1L, TAF9B, TAL2, TGFB3, THAP7, TIMMDC1, TLDC2, TM4SF19, TMEM121, TMEM151A, TMEM71, TMOD4, TMX4, TOP2A, TP53I11, TPPP3, TPTE, TRIM17, TRIM29, TRIM60, TRMT5,
TSGA10IP, TUBB8, UBE2U, UBE2W, UGT1A8, UPB1, VAT1L, VCX3A, VEGFD, XKRX, ZAR1, ZC3H12D, ZNF396, ZNF582, ZNF662, ZNF772, ZNF843
